Toxic Pr Hp1Α Dsrna GSE124834 1
Mus musculus, Enrichr library RNAseq Automatic GEO Signatures Mouse

Study: GSE124834
Set type: genes differentially expressed between conditions of a GEO RNA-seq study

Up-regulated or higher (250):
Cyp27a1, Gm21244, Zcchc7, Wsb1, Clk1, GM9747, Sh2d1a, Ccnl2, Dusp11, Vim, Hnrnph1, Itpr3, Hmgn1, Snrnp70, Supt20, Id1, Clk4, AI606181, Zc3h11a, Ccdc38, Arglu1, Gm6710, Ceacam12, Srsf3, Dmpk,
Ssbp1, Gm26937, GM42742, Tia1, Perm1, Dnah2, Alx3, Cdk8, Purg, Sh3bp2, Crip3, Donson, Gm2237, Sirt4, Spdef, Gm15446, Ctla2a, Lipo3, E4f1, Paxbp1, Pla2g3, Gm44578, Grk1, Trim39, Eme2,
Zfp932, Lrrc39, Stk38, Lrrc45, Grip2, Eef1e1, Shfl, Il18bp, Adam1a, 6430571L13Rik, Safb, Prpf39, Hnrnpa2b1, Ucp2, Hmgn3, Slc18a2, AW146154, Sipa1, Polq, Col11a1, Gsdme, Tmem81, Cxadr, Dennd6b, Ubxn8,
Dnhd1, 9430025C20Rik, Rtl1, Tceal8, Gnmt, Gfm2, Mmp12, Cbx3, Srgn, Thoc1, Capn6, Mtf2, Tekt2, Tra2b, Amy1, Mamdc4, Bora, Card10, Ezh2, Ly6c1, Ccdc39, Zfp984, Snhg11, Nxf1, Ppp1cc,
Helz2, Gm7972, Ccdc9b, Gpsm1, Sh3bgrl, Rtbdn, Coro6, Vmn1r58, Srek1, Map4k2, Zfp40, Ndufaf4, Nbeal2, Trip6, Prox2, Pan3, Robo4, Vbp1, Tns1, Kcp, Sfswap, Col24a1, Col5a3, Metap1d, Rbpms,
Ahsa2, Clcn1, Ccm2l, Prpf38b, Ankrd10, H3f3a, Mfsd2b, Gm14444, Crocc, Luc7l2, Erhrt-ps, Rpl5, Msantd2, Phyhd1, Cd69, Pus10, Zfp579, Zfp386, Gm9978, Gin1, Ltbp4, Hmgb1, Ints6l, Anxa3, Alx4,
Pde6h, Inpp5j, Slc39a2, Cpne7, Nckap5l, H3f3b, Erdr1x, Nherf2, Srsf6, RP23-281F13.1, Zc3h7a, Notch4, Pde3b, Mrgprc2-ps, Gdpd5, Syne4, Gm11960, Sptssa, RP23-417L14.6, Btla, Gm42715, Cd46, Il20rb, Dot1l, Muc3a,
Igip, Plekha4, CAAA01180111.1, Scml2, Rbm39, Fgf7, Or51ab3, Cyp3a13, Cpsf4, Srsf7, Pcdhga8, Btnl10, Ccnt2, Gm28551, Hnrnph3, Acsm2, Dcdc2b, Inha, Vmn2r84, Sumo2, Ap1s2, Myo19, Ly6m, Tnfrsf13c, Kank3,
Zfp160, Tial1, Dnah17, 4930447C04Rik, Rapgef3, Megf6, Aim2, Tns2, Orc4, 2010315B03Rik, Npr1, Hars2, Sox17, Gm31663, Odf2, Lrrc40, Gm42927, Ccna2, Stap1, Slc2a4rg-ps, Ly6a, Cspp1, Rhbdf1, E2f7, Sycp3,
Prpf38a, Zgpat, Nmb, Gm13722, Akap8, Zfp944, Srsf11, Catsperg1, Adamts10, Gm20605, Slc24a5, Crebbp, Wdr97, Cgnl1, Pcgf6, Srp19, Fbrs, Rnf138, Cpa6, Ccnl1, Stag1, Reg2, Ces2b, Gm3052, Guf1

Down-regulated or lower (249):
Ccpg1, Lamc2, Gm15801, Gabbr2, Pcdhga10, Vps53, B230217C12Rik, Ifngr2, Snx19, Aco1, Acat2, Rassf3, Atp6ap1, Atxn7l3, D430041D05Rik, Insig1, Brinp1, AC139131.1, Btbd8, Fstl4, Adnp, AU040320, Shank3, Chrna4, Vgll4,
Igf2r, Cdh10, Ptar1, Sema7a, Srebf2, Cacna2d3, Ldlrad4, Otud7a, Tmem63c, Gpr176, Sorcs3, Lrrc4, Zbtb4, Cntnap1, Tmem121b, Acaca, Gm7488, Ncan, Tmem132d, Sstr4, Gm8203, Nell2, Tmcc3, Pak1, Lrriq1,
Atp2b2, Pld3, Dlgap2, Acp2, L1cam, Adcy8, Coa5, Sbk1, Fto, Sipa1l1, Ldlr, Nfic, Acsl5, Armh4, Rangap1, Mmut, Tmem200c, Pamr1, Mipep, Zfp382, Zcchc2, Pcdhgb4, Lasp1, Enc1, Gm9830,
Hs6st3, Lypd6, Dyrk2, Tnfaip3, Ptchd4, Glb1, Nrcam, Exph5, Amer2, Gm3883, Asns, Epb41l1, Gm8783, Klf5, Dusp6, Prag1, Btrc, Ephb1, Map6, Sprn, Nwd2, Pomk, Spry4, Snx29, Gm26566,
Ttll11, Nol4l, Gm20431, Ppp1r26, Ckap5, Insm1, Gm28036, Adrb1, Atp2a2, Pam, Arsj, Kcna3, St3gal2, Chrm3, Tmem127, Eeig1, Cntnap5c, Mansc1, Gm10241, Gm9762, Adcy2, Fdft1, Lrp13, Gm5124, Aacs,
Kctd16, Pde8b, Cep85l, D130043K22Rik, Pcdhga12, Spata2, Chrm4, Pou3f3, Ddx24, Usp5, Atp2b3, Msmo1, Plcxd3, Synj2, Fads3, Clstn3, Spats2l, Gars1, GM20425, Dcc, Gm10108, Cntnap5b, Klf12, Samd5, Syt11,
Rdh11, Adcy1, Siae, Abcg1, Phf13, Sytl2, Sel1l3, Large1, Atmin, Sox6, Pcdhgb6, 1700030J22Rik, Lingo1, Idi1-ps1, Atp8a2, Hint3, Galnt17, Clcn6, Nln, Gm15429, Scg3, Atp7a, Syt13, Klhl11, Fzd3,
Acvr2b, Tm9sf4, Olfml1, Itpr1, Tmcc2, Sorl1, Cd99l2, Pcdhgb1, Rtn4rl1, Hrh1, Gm14403, Wnt9a, Dhcr7, Rims1, Rgs2, Klf10, Cdh6, Tnfrsf19, Ccdc85c, Kcnk9, Pcdhgb7, Neurl1b, Tbc1d30, Sparcl1, Dhcr24,
Scd2, Dok6, Brsk1, Socs5, Slc9a7, Epha6, Fam135b, Ctsb, Cyp51, Slit3, Pcdhga4, Pcdhga9, 1810049J17Rik, Prickle1, Kcnh5, Pcdhga6, Nanos1, Abhd6, Shc3, Pcdhb2, Prkcb, Slc12a5, Ptpra, Adnp2, Atp1a1,
Grm3, Gm6565, Hmgcs1, Slitrk1, Specc1, Dgkh, H4c14, Hmgcr, Ttl, Map3k5, Map6d1, Pcdhb12, Sstr2, Nfe2l1, Pcdhga11, Sqle, Kif3a, Ptk2b, Septin3, Urb2, TMEM28, Nr4a2, Sms-ps, Rtn1
